ARF5
Homo sapiens, CM4AI KOLF21J CRISPRi Gene Perturbation Atlas, Harmonizome

Up-regulated genes (214):
RGS11, IL4R, VMO1, LGALS9C, LRRC46, ACER1, TTLL8, RPS27L, TEKT2, OIT3, DPP7, RAB5IF, BIRC7, ACSL4, EEF1AKMT2, ELOVL3, MPL, DYNC2I1, MRM1, PCDHA7, RNASE7, OLIG1, XCL1, MB, SMIM5,
LCT, AMZ1, LYNX1, NKX2-5, RABL2A, CLEC5A, MS4A6E, OXGR1, HOXB1, NOTUM, SLC25A27, WNT2B, KRTAP5-10, SI, CHRM1, LOC124903317, B3GNT8, GDPD3, C1orf232, HRCT1, KCNA5, CCDC187, P2RX2, C21orf58, MSGN1,
TIPE2, CD8A, ADAMTSL5, SRPK2, EDN3, H2BK1, ACOX1, CHRNA4, CCDC200, TAMALIN, GPM6B, LOC124902436, MORC1, C20orf202, UGT2A1, NUTM2A, GPR22, RAB40B, FAM81B, USO1, CARMIL3, RAPGEF3, FBXL20, RFPL2, NCOA1,
CLEC19A, FOXI2, NAA11, CSAG2, HKDC1, TRPM5, TRIM13, PDE4B, BRCA2, MRPL53, OTC, C8orf74, STOML2, PLEKHS1, RASSF10, LRG1, PTPN6, FRG2C, ITGAL, BTC, COL11A2, RAG1, SYVN1, EVPL, NCKAP5,
RAPSN, ARF4, PCDHGA2, SRL, SAMD15, MAB21L1, C5AR2, NSG2, DPPA5, NOG, KLHL6, PRR27, CCDC68, GPR50, YTHDC2, FCGR1A, FAM221B, CCR7, LRRC3C, MYO16, ODAPH, KRT80, IER3IP1, GET4, ARR3,
IQCF3, GBP3, MAP3K19, SLC6A3, OR52A5, RIMBP3C, RBM44, CSMD1, GP1BB, SIX6, ORM2, CISH, ALOX12, TREM2, TBC1D24, SBK3, PHYHD1, PKHD1L1, TCN1, GZF1, CHLSN, PCDHAC2, RBBP8NL, SMIM15, OR4N2,
CD160, TMEM212, C5orf46, BPIFC, GRIN3A, MAT2A, CHI3L2, STEAP4, LDHC, IL40, FOXJ1, POU2AF1, SNTN, IL17REL, FCMR, ANP32A, RHOXF2, CPA2, CSF3R, GGT6, SIM1, RAB9A, PRICKLE2, CXorf58, VSX1,
MYO7B, KCNA1, NIBAN3, TDRD9, OR1C1, TRAIP, H3C14, NEUROD2, ST3GAL2, FEZF2, MMP10, TAL1, MSMP, CLDN2, MYBPC3, MUC22, CEMP1, FKBP2, PCGF6, RAB40AL, ASMT, TLE7, UNC13C, VN1R2, JOSD2,
UGT1A6, GPD1L, LGI4, FANK1, SLC36A3, CCN5, H2AZ2, LGALS7B, SUN3, PEX7, CD22, SPRR1B, PLA2G4E, TYRP1
